# CWC25

Organism: Homo sapiens
Source: Harmonizome dataset CM4AI KOLF21J CRISPRi Gene Perturbation Atlas
Set type: gene perturbation
Association: gene-gene perturbation associations by differential expression of gene A following perturbation of gene B
Measurement: gene expression by RNA-seq

CWC25 spliceosome-associated protein homolog (S. cerevisiae). This gene encodes a factor that is part of the multi-protein C complex involved in pre-mRNA splicing. Alternatively spliced transcripts have been described for this gene. [provided by RefSeq, Nov 2012] (NCBI Entrez Gene Database, 54883)

Increased expression (311):
IFIT1, PIRT, APOBEC3G, SMARCD3, GPR171, RUNDC3B, MAGEA4, NHLH2, CBLIF, ADRA1A, MS4A4A, GABRE, RSPH10B2, SLC47A2, MRAP, GHR, ERAS, TLR3, SCN7A, ADAP2, LRRC61, SPIN2A, DNAAF3, CFAP206, UQCRHL,
ABLIM2, NPAP1, MISP, SHE, RGPD1, INHBA, ZACN, SPOCK2, ZNF491, GNAT2, ABCC3, ENPP6, TAS2R30, ZNF99, KBTBD12, SCARA5, OXT, NAA11, KLHL35, PIGZ, MAMSTR, LHCGR, TMPRSS11A, PLEKHG4, IGFL4,
CD19, SLC16A11, RASA4B, LIX1L, PDZD9, TCAF2, CORT, MUC5B, AIFM2, DSG4, MANSC4, PCDH8, CHGB, TUBB1, SLC5A11, TRPV3, VSTM2B, GADL1, C1orf116, PON3, PCDHB6, PCDHB9, DGAT2L6, SSTR1, SERPINE1,
HSBP1L1, CA4, OR2B6, ASB10, COXFA4L3, PLAAT5, CFAP210, EEF1AKMT3, IRAG2, YPEL4, FKBP2, C2orf72, DLEU7, SPIB, AHNAK2, BCAN, KRT86, SLC2A2, RSPH4A, DUSP29, SLC60A1, COXFA4L2, THSD8, FAM240C, TNS1-AS1,
IRF2-DT, DRC3, IFT70A, CTXND1, SMIM43, SPDYE10, TMEM225B, GARIN6, H4C13, CCNP, SLC1A2, MYEOV, ACTL6B, HAP1, OR2A14, OR2A12, HCN3, TMEM233, TMEM235, COL6A3, OR8D4, BBS5, TNFRSF18, EDAR, NXPE1,
ITK, KLHL31, KCNAB1, OVOL3, ZNF442, ZNF705D, POU2F3, GDF7, GPR83, SCART1, CDKN2A, S100P, EXOC3L1, EXOC3L2, PRR4, PIWIL2, PRR19, ARHGEF38, TMEM229B, GBA3, ENTPD3, XK, PLEKHN1, PCDH12, PPP1R14D,
TEX11, LRRC19, PTPN20, PTPN22, ARHGEF37, PLCL1, ANKRD53, TPPP3, PDCD1LG2, FAM209B, PEBP4, F2RL3, CCDC159, FNDC1, CLIC5, IGFBP7, MR1, F10, TUBA8, CST1, PHYHIP, KCNS1, HOGA1, F11, JAKMIP1,
MAP3K19, GDPD4, KIFC2, NTN5, ABLIM3, GLIPR1, ZNF416, MEIS2, RSPH9, PYY, ADAM11, LMX1A, LRRN4, WNT3, CLEC18B, TTC24, GOLGA8H, DDIT3, ERVV-1, NAT2, NBPF20, PLAC8, NT5C1B, CPXM1, PRTN3,
OCA2, BCL2L10, BCL2L15, AKR7A3, SEL1L2, TMPPE, DPH1, CFAP126, SLC25A35, KCTD18, UFSP1, P2RX7, IL32, SMCO3, AMDHD1, PROM2, TGM4, ACAN, SLC34A2, ATAD3C, CLCNKB, NR4A2, LRRC31, PPP1R3D, MSANTD1,
KCNK13, AOC1, NLRP7, ICAM5, SGK2, SPDYE2B, RASGRF1, FLT4, PVALB, COL12A1, CFAP54, FAM181B, PPEF1, CDO1, TRIM29, SULT6B1, VCX, C5AR1, GALR3, MYO1G, FUT3, DEFB134, LRRC38, SLC51B, CD80,
SULT1C2, B3GNT4, SULT1C3, WFDC10B, OVCH2, KLK4, MYOZ1, FAM89A, TMEM74, LRTM1, PCMTD1, MIS12, CLDN4, KCNJ3, TECTA, NR1D1, TSHR, EXO5, CFD, TULP2, CCDC93, HIVEP2, ZFP2, ARID5B, PANO1,
TECPR1, DPF2, KDM4A, PPHLN1, HADHA, RC3H1, RSKR, C14orf132, TATDN1, SYDE2, LIPA, TBCCD1, ELOVL1, CDK5RAP1, IPO5, SYCE2, TOP6BL, VPS45, EPHB1, ENSA, DHRS7, SPTSSA, DHRS4L2, STRN3, SEMA4A,
GPR87, AP3B1, ETAA1, CENPP, NARF, LARS2, NT5DC2, SLC30A8, PANK3, TOB2, ANKRD50

Decreased expression (175):
SLC4A3, SLC4A11, NOA1, RET, B3GAT1, COL11A2, MANEAL, DNAH17, TMEM200C, SLC25A28, GSTM2, CRYL1, NEU1, LIMD2, DGKG, STK32A, KCNK10, ANGPTL1, DDX10, NUTM2G, ALG9, DACT2, IL17RE, OSBPL7, CFAP77,
GM2A, SPCS3, HIP1R, NBPF10, ASB6, RDH5, TMEM196, DPCD, ZSWIM8, CCDC81, SCRG1, ARAP2, CSRP1, NOTO, RENBP, ZNF527, METTL27, SYNM, SEZ6L, LSMEM2, PCSK2, MAGEL2, RPS29, C3orf18, CHST13,
SHANK1, DAPK2, CDH20, RNF170, ADAMTS13, CWF19L1, ZNF783, PTBP3, BMP6, BCAM, TAP2, FOXJ2, DEPDC1, TMEM97, BRWD3, NABP2, MOGS, CERT1, KCTD5, CCDC174, NADSYN1, EPHA1, NUP188, KHDRBS3, TTC7B,
PRRT2, SGCE, BUB1, TSSC4, ZNF512B, FAM162B, RPGRIP1, ZNF799, PIP5KL1, CMTR1, STX1B, TNRC18, RCAN3, GPR176, TEC, ABCB10, MYBL1, ALDOA, DBR1, ZC2HC1C, ATL1, RBM39, DSTN, ACBD5, AKNA,
ACYP1, UPP1, PSTPIP2, KBTBD4, PHACTR4, EPM2AIP1, IL1RAPL2, ZBTB33, AKR1A1, TP53I3, LDHB, IQGAP1, BUD13, SF3B4, PAPSS2, CUEDC2, STON1, PTPN5, RBPMS2, NFE2L1, MTNAP1, FMNL1, ZNF623, COA1, WFDC2,
RPL41, SLC3A2, PCYT2, SPSB3, HS3ST2, PDE3B, KIT, SEMA3A, DPP3, FOXA3, MAPK1, CDK1, SNAP91, MTERF2, FOXL2NB, TRAF3IP2, SNCB, PKHD1, KLHL17, NRK, SPDYE17, PGS1, PSMA1, PCBP2, GMPR2,
UGP2, SCN4B, KCNQ4, NPIPA6, CATSPER4, CNKSR1, MCAM, SKIC2, PLXND1, ZNF641, DCDC1, CRB3, SOAT1, DUSP19, CFAP70, INPP4B, STRA6, PRX, ZBTB32, PHEX, SKIDA1, CWF19L2, CDKN1B, KCNMA1, TLK1
